Organism: Homo sapiens
Source: Enrichr library LINCS L1000 Chem Pert
Set type: genes differentially expressed after treatment with a drug or compound
Resource: https://clue.io/

Up-regulated or higher (58):
BDH2, AFF1, KERA, HACD3, ZWINT, HUS1, CCR1, IDH3A, BNIP3L, BFSP2, AGRN, RTN3, HTR2C, RBCK1, HIC2, ZXDC, CASC3, FAM13B, DICER1, P2RY2, ZNF821, PRNP, PRDM2, KCNK1, FLNA,
RRP1B, PATJ, OSBPL3, PTN, PRPF18, KRT5, NPHP4, RECK, MAB21L1, ZXDB, LDLR, GMFB, FLT1, ZNF83, LOC100287483, C2CD2L, XBP1, HFE, RPL4, TCP11L1, HNRNPL, ADCK2, HUNK, ARSD, ATP5PF,
INTS9, ELK1, ZSWIM1, PLXNB2, NEU2, PARM1, POU3F2, AKR1C3

Down-regulated or lower (84):
ADGRB3 ANGEL2 APBA1 APOC1 ARHGAP15 ARHGAP28 ARHGAP33 ARIH1 ASCL1 ASMT B3GALT1 B3GNT3 BACH1 BAD BMP10 BNC2 BOP1 C1orf35 CA12 CALM1 CASP6 CCHCR1 CD63 CD84 CDH18
CDKN1C CENPM CLDN15 COASY COL5A1 COPS8 CPN2 CREB3L1 CREBL2 CREM CUL5 CYP51A1 DAXX DDR1 DENR DGKZ DMWD DYNLL1 EMX1 ENSA EPOR EYA2 FER FLOT1 FN1
GDI2 GHITM GPR161 H2BC8 HAX1 ICAM3 IL1B IQGAP1 KCNJ5 LYRM1 MIA2 MISP MYDGF MYL9 NUP133 OARD1 OTUB1 OXCT1 PCM1 PSME2 RALA RBM48 RPN1 RRN3 SLC14A2
TERF2IP TIAM1 TMCO1 TMEM267 UTP25 VAT1 VPS28 YJU2 ZNF839

Gene list: CPC006 VCAP 6H-BRD-K71726959-122.55
